Organism: Homo sapiens
Source: Enrichr library LINCS L1000 Chem Pert
Set type: genes differentially expressed after treatment with a drug or compound
Resource: https://clue.io/

Up-regulated or higher (138):
- ADSL (adenylosuccinate lyase)
- AKAP13 (A-kinase anchoring protein 13)
- ANXA2P1 (annexin A2 pseudogene 1)
- ANXA2P2 (annexin A2 pseudogene 2)
- APOA1 (apolipoprotein A1)
- ARHGAP19 (Rho GTPase activating protein 19)
- ARHGAP33 (Rho GTPase activating protein 33)
- ARID4B (AT-rich interaction domain 4B)
- ASRGL1 (asparaginase and isoaspartyl peptidase 1)
- ATF2 (activating transcription factor 2)
- ATP6V0E1 (ATPase H+ transporting V0 subunit e1)
- AURKA (aurora kinase A)
- C2CD5 (C2 calcium dependent domain containing 5)
- CAPG (capping actin protein, gelsolin like)
- CCDC86 (coiled-coil domain containing 86)
- CD320 (CD320 molecule)
- CDH3 (cadherin 3)
- CFAP68 (cilia and flagella associated protein 68)
- CTNNAL1 (catenin alpha like 1)
- CTRB2 (chymotrypsinogen B2)
- CTSL (cathepsin L)
- CYP2R1 (cytochrome P450 family 2 subfamily R member 1)
- DCAF11 (DDB1 and CUL4 associated factor 11)
- DTNA (dystrobrevin alpha)
- DTX2 (deltex E3 ubiquitin ligase 2)
- DYNC1LI2 (dynein cytoplasmic 1 light intermediate chain 2)
- EGFR (epidermal growth factor receptor)
- ENDOU (endonuclease, poly(U) specific)
- ETF1 (eukaryotic translation termination factor 1)
- ETS1 (ETS proto-oncogene 1, transcription factor)
- FOXM1 (forkhead box M1)
- GABPB1 (GA binding protein transcription factor subunit beta 1)
- GOLGA2 (golgin A2)
- HAVCR1 (hepatitis A virus cellular receptor 1)
- HSPG2 (heparan sulfate proteoglycan 2)
- HTR3A (5-hydroxytryptamine receptor 3A)
- HTR5A (5-hydroxytryptamine receptor 5A)
- HUNK (hormonally up-regulated Neu-associated kinase)
- IFNW1 (interferon omega 1)
- IGKC (immunoglobulin kappa constant)
- IL17RC (interleukin 17 receptor C)
- INF2 (inverted formin 2)
- ING1 (inhibitor of growth family member 1)
- INO80B (INO80 complex subunit B)
- IQGAP1 (IQ motif containing GTPase activating protein 1)
- IQSEC3 (IQ motif and Sec7 domain ArfGEF 3)
- IREB2 (iron responsive element binding protein 2)
- ITCH (itchy E3 ubiquitin protein ligase)
- ITGA4 (integrin subunit alpha 4)
- ITGB5 (integrin subunit beta 5)
- ITGBL1 (integrin subunit beta like 1)
- ITPR1 (inositol 1,4,5-trisphosphate receptor type 1)
- KARS1 (lysyl-tRNA synthetase 1)
- KAT7 (lysine acetyltransferase 7)
- KCNA3 (potassium voltage-gated channel subfamily A member 3)
- KCNJ16 (potassium inwardly rectifying channel subfamily J member 16)
- KHDRBS3 (KH RNA binding domain containing, signal transduction associated 3)
- KIAA0509
- KIF15 (kinesin family member 15)
- KIF22 (kinesin family member 22)
- KRT31 (keratin 31)
- LDLRAP1 (low density lipoprotein receptor adaptor protein 1)
- LETM1 (leucine zipper and EF-hand containing transmembrane protein 1)
- LIMCH1 (LIM and calponin homology domains 1)
- LOC100170939
- MOG (myelin oligodendrocyte glycoprotein)
- MPP3 (MAGUK p55 scaffold protein 3)
- MVB12B (multivesicular body subunit 12B)
- MYO1F (myosin IF)
- NCAM1 (neural cell adhesion molecule 1)
- NOX1 (NADPH oxidase 1)
- NPAS1 (neuronal PAS domain protein 1)
- NPAS2 (neuronal PAS domain protein 2)
- NPAT (nuclear protein, coactivator of histone transcription)
- NPBWR2 (neuropeptides B and W receptor 2)
- NPR2 (natriuretic peptide receptor 2)
- NPTN (neuroplastin)
- NR2E3 (nuclear receptor subfamily 2 group E member 3)
- NR4A3 (nuclear receptor subfamily 4 group A member 3)
- NRP1 (neuropilin 1)
- NRXN2 (neurexin 2)
- NSDHL (NAD(P) dependent 3-beta-hydroxysteroid dehydrogenase NSDHL)
- NUBP2 (NUBP iron-sulfur cluster assembly factor 2, cytosolic)
- OR1D2 (olfactory receptor family 1 subfamily D member 2)
- OSBPL7 (oxysterol binding protein like 7)
- P2RY13 (purinergic receptor P2Y13)
- P2RY2 (purinergic receptor P2Y2)
- PCLAF (PCNA clamp associated factor)
- PDE4DIP (phosphodiesterase 4D interacting protein)
- PGAM1 (phosphoglycerate mutase 1)
- PID1 (phosphotyrosine interaction domain containing 1)
- PIP4K2A (phosphatidylinositol-5-phosphate 4-kinase type 2 alpha)
- PLPBP (pyridoxal phosphate binding protein)
- PMP22 (peripheral myelin protein 22)
- PNP (purine nucleoside phosphorylase)
- PPFIBP2 (PPFIB scaffold protein 2)
- PPIA (peptidylprolyl isomerase A)
- PPP1CC (protein phosphatase 1 catalytic subunit gamma)
- PPP1R14B (protein phosphatase 1 regulatory inhibitor subunit 14B)
- PPP2R5D (protein phosphatase 2 regulatory subunit B'delta)
- PRKCI (protein kinase C iota)
- PRKX (protein kinase cAMP-dependent X-linked catalytic subunit)
- PRNP (prion protein (Kanno blood group))
- PRPF18 (pre-mRNA processing factor 18)
- PRR14 (proline rich 14)
- PRY (PTPN13 like Y-linked)
- PSMD10 (proteasome 26S subunit, non-ATPase 10)
- PTMA (prothymosin alpha)
- PWP1 (PWP1 homolog, endonuclein)
- RELB (RELB proto-oncogene, NF-kB subunit)
- RGS9 (regulator of G protein signaling 9)
- SEC63 (SEC63 protein translocation regulator)
- STK38 (serine/threonine kinase 38)
- TAF6 (TATA-box binding protein associated factor 6)
- TALDO1 (transaldolase 1)
- TANC2 (tetratricopeptide repeat, ankyrin repeat and coiled-coil containing 2)
- TAPBPL (TAP binding protein like)
- TBC1D1 (TBC1 domain family member 1)
- TBX10 (T-box transcription factor 10)
- TCEAL4 (transcription elongation factor A like 4)
- TCP10L3 (t-complex 10 like 3 (pseudogene))
- TEAD3 (TEA domain transcription factor 3)
- TIMM8A (translocase of inner mitochondrial membrane 8A)
- TIMP3 (TIMP metallopeptidase inhibitor 3)
- TMEM132A (transmembrane protein 132A)
- TNFAIP8 (TNF alpha induced protein 8)
- TXNRD1 (thioredoxin reductase 1)
- UCP3 (uncoupling protein 3)
- WNT7A (Wnt family member 7A)
- WSB2 (WD repeat and SOCS box containing 2)
- XK (X-linked Kx blood group antigen, Kell and VPS13A binding protein)
- ZKSCAN4 (zinc finger with KRAB and SCAN domains 4)
- ZNF821 (zinc finger protein 821)
- ZNF83 (zinc finger protein 83)
- ZNF839 (zinc finger protein 839)
- ZNF93 (zinc finger protein 93)
- ZNRF4 (zinc and ring finger 4)
- ZRSR2 (zinc finger CCCH-type, RNA binding motif and serine/arginine rich 2)

Down-regulated or lower (69):
- ZNHIT2 (zinc finger HIT-type containing 2)
- ABCA2 (ATP binding cassette subfamily A member 2)
- GOLPH3L (golgi phosphoprotein 3 like)
- APOE (apolipoprotein E)
- FAM163A (family with sequence similarity 163 member A)
- LYRM1 (LYR motif containing 1)
- TNFRSF4 (TNF receptor superfamily member 4)
- ACOX1 (acyl-CoA oxidase 1)
- BNC1 (basonuclin zinc finger protein 1)
- RAB27A (RAB27A, member RAS oncogene family)
- ZNHIT6 (zinc finger HIT-type containing 6)
- ESRRA (estrogen related receptor alpha)
- CD69 (CD69 molecule)
- QTMAN (queuosine-tRNA mannosyltransferase)
- ATXN7L1 (ataxin 7 like 1)
- UBE2J1 (ubiquitin conjugating enzyme E2 J1)
- CEP83 (centrosomal protein 83)
- ARHGAP25 (Rho GTPase activating protein 25)
- PPIG (peptidylprolyl isomerase G)
- CCL5 (C-C motif chemokine ligand 5)
- CCDC40 (coiled-coil domain 40 molecular ruler complex subunit)
- NRIP1 (nuclear receptor interacting protein 1)
- DIAPH1 (diaphanous related formin 1)
- ADO (2-aminoethanethiol dioxygenase)
- BMP1 (bone morphogenetic protein 1)
- CAPRIN2 (caprin family member 2)
- APRT (adenine phosphoribosyltransferase)
- ZNF783 (zinc finger protein 783)
- FETUB (fetuin B)
- AKR7A2 (aldo-keto reductase family 7 member A2)
- DAXX (death domain associated protein)
- CCDC33 (coiled-coil domain containing 33)
- CASP3 (caspase 3)
- ICA1 (islet cell autoantigen 1)
- DYRK1B (dual specificity tyrosine phosphorylation regulated kinase 1B)
- FGFR3 (fibroblast growth factor receptor 3)
- EED (embryonic ectoderm development)
- SDHAF3 (succinate dehydrogenase complex assembly factor 3)
- NALF2 (NALCN channel auxiliary factor 2)
- DNAH3 (dynein axonemal heavy chain 3)
- ANKRA2 (ankyrin repeat family A member 2)
- ASAP3 (ArfGAP with SH3 domain, ankyrin repeat and PH domain 3)
- C9 (complement C9)
- CDC25A (cell division cycle 25A)
- HPRT1 (hypoxanthine phosphoribosyltransferase 1)
- CHKA (choline kinase alpha)
- BHMT2 (betaine--homocysteine S-methyltransferase 2)
- ESRP2 (epithelial splicing regulatory protein 2)
- CDK2 (cyclin dependent kinase 2)
- EVA1B (eva-1 homolog B)
- CIB2 (calcium and integrin binding family member 2)
- ERMP1 (endoplasmic reticulum metallopeptidase 1)
- CTNNA1 (catenin alpha 1)
- ETV5 (ETS variant transcription factor 5)
- RACK1 (receptor for activated C kinase 1)
- ABCF3 (ATP binding cassette subfamily F member 3)
- ATP6V0A2 (ATPase H+ transporting V0 subunit a2)
- ASGR2 (asialoglycoprotein receptor 2)
- GP2 (glycoprotein 2)
- DPT (dermatopontin)
- FAS (Fas cell surface death receptor)
- DNAJC9 (DnaJ heat shock protein family (Hsp40) member C9)
- BTC (betacellulin)
- BABAM2 (BRISC and BRCA1 A complex member 2)
- DHRS2 (dehydrogenase/reductase 2)
- FBN1 (fibrillin 1)
- DYNC2LI1 (dynein cytoplasmic 2 light intermediate chain 1)
- ADGRB3 (adhesion G protein-coupled receptor B3)
- CEACAM5 (CEA cell adhesion molecule 5)

Gene list: CPC006 SKMEL28 6H-BRD-K64642496-40.0
